Organism: Homo sapiens
Source: KnockTF
Method: differential expression after knockdown or knockout of a transcription factor or cofactor; direction is not given

Most changed genes, in the source's order (500):
LOC100240735, ZNF385B, ATP6V1G2, LSP1, DPP6, CNTN5, SNAP91, B3GAT1, C7, TBC1D9, SMYD1, PRTG, ESR1, ANKRD18A, CHIT1, RYR2, PKHD1L1, TFEC, IL7R, LIN7A, MUC17, PSG3, NOS1, LPAR6, NOVA1,
CNTN6, H4C12, KLK15, STOX2, LRP2, CADPS, LOC100130950, MYO3A, SGCG, ZNF704, KRT42P, CALCRL, DNAH6, PGC, GBP1, FAM180A, ELSPBP1, ZFP28, NPNT, PDE1A, WBP2NL, ADAMTS12, EFNA5, LOC643733, CHRNA3,
NRP1, ABCB11, LGI1, CYP4X1, WDR38, RIMS4, SCHIP1, PDGFRB, MGP, NAALADL2, CFAP299, PAG1, HMGA2, FOLH1, PTGFR, ADAMTSL1, ALOX12B, KCNH6, OR1D5, AQP2, PRRX1, CHRFAM7A, HTR7, FREM2, FAM9C,
DCC, BCAR4, CCN6, LY75, BCL11A, HLA-DOA, KCNC2, F13A1, CDH5, MRO, ZNF462, EPS8, KRT78, B3GALT5, SLC22A8, SCARA3, GRM8, MAGEB16, BMP7, TAS2R3, NRG2, FAM149A, CD300C, ASB2, RASGRF1,
DPYSL5, CD300LG, SRPX2, RXFP1, CD163, NAV3, TCEAL7, FHL1, TBX15, GNAT2, ARNT2, OR1D2, CYP26B1, GRIK3, NRXN3, DCLK1, TEX12, GSG1L, SPATA6, CD300A, IL1B, S100A5, GLB1L3, LOC284344, CNGA4,
BNC2, PATJ, SMO, ABCA9, PSD3, IL1R2, CYP17A1, MPO, RSPH10B, RAPSN, CSRNP3, ZSCAN4, FAM153CP, PNMA2, CCL5, IGFBP5, MDFI, AIM2, GUCA1A, CGA, DIP2C, HMOX1, FCRLA, CBY2, LRRC19,
CD244, GLOD5, GPHA2, JAG1, TMEM174, LAMB4, PPP1R1A, SAG, MIR17HG, HRCT1, LY6G6F, GRAMD1B, PTPN3, CD209, SLC6A4, PTPRD, ONECUT1, LINC02915, C1QTNF9B, RNF112, SOX7, EFEMP1, CHN2, NECAB2, WWC1,
PADI2, PLEKHG1, BCL2A1, LY6G6D, CPA5, MSH4, SEC14L5, PROC, OGFRL1, STEAP4, MYO5C, SLC38A11, AQP8, SNRPN, PROM2, PCOLCE2, OR13A1, KCNN2, RAET1K, MASP1, SLC1A3, PLXDC2, LOC285593, HGFAC, LAMC2,
IRGC, OR52B2, ATP6V1B1, CP, IL2RA, PTPRN2, THEMIS, PCSK1, GPC6, SLC9A7, ABCG5, ZMAT4, ARSI, PAX5, MOG, GGT6, ACP3, MAB21L4, ABI3, RPRML, INSYN2B, KC6, LY96, CMTM7, ATXN1,
LAIR1, GPR156, LMO3, LRRC4C, PODN, LRRC10B, GEM, TYROBP, CCDC80, NID1, KCNS1, GIMAP1, HAL, PLXDC1, LRGUK, SPINK13, GPR142, OR10G3, ZNF135, PLA2G2A, CTAG1B, ZIC1, GCKR, LRRTM1, CRIP3,
SYT1, SLC4A4, COL20A1, PAK5, TSPAN11, LOX, LGR5, SLC47A1, SCN3A, CHST9, HK3, NDST3, GBX1, KRT2, ADIPOQ, CCBE1, TMEM105, PCLO, LDLRAD1, RPL21P28, LINC02389, ADRA2B, TMEM176A, FER1L4, TMEM63C,
ADAM32, LINC03040, MYL11, SHD, SPP1, ABCA12, GCNT1, SPAG17, IL13RA2, TCN1, CLNK, GRIK2, CSH2, GAGE12J, HIGD1B, NR1H4, PLD4, NKD1, MGAM, ZNF382, CCDC190, HCK, TMEM108, FAM170B, LRRTM4,
USH2A, GNLY, VSTM2L, EPHA1, THRSP, PLEKHG4B, AFF2, CACNB4, RAX, POU5F1P3, NRXN1, OR4N3P, HSPA2, KCNQ2, ZNF423, ENTREP2, ACSS3, WNT5A, MFAP2, DTX1, SYN2, B3GALT2, TDRD10, NSG2, SH2D1A,
LSAMP, DEMA1, PRSS2, FGF8, IL6R, PCDH10, CA10, SCNN1G, PARM1, TNF, SELPLG, SIGLEC5, AFP, SIGLEC14, CATSPER1, DIRAS3, INSL3, PTH2, TLX1, EPB41L4A, STAT4, ARHGEF33, MTUS2, SAMD3, SPDEF,
CYP2A6, BARX1, KCNA3, RND3, SIGLEC6, TNC, BEST4, C1QL2, SLIT2, COLEC12, ELAVL4, NEK10, ZNF829, LPAR1, CPLX3, RNF222, ERMN, ANGPT2, MS4A2, C1QTNF1, MME, KRT31, PCDHGC3, MIXL1, SIGLEC10,
AQP6, FCRL1, C16orf90, CREB3L3, LILRB4, CTSO, SCNN1A, STK31, TMEM176B, PAK3, RAPGEF4, SYT8, CATSPERT, NTNG1, NLRP3, LRFN5, CXXC4, DNAH2, MUC6, CC2D2B, FAM111B, SLC35F1, MAFB, CTAGE4, NEFL,
MPZL2, CPZ, VASH2, UNC5B, AP1M2, OMP, SDK2, FERMT1, PHEX, MAGEA10, PALLD, ALOX5AP, CD180, ALPK3, CLCA2, MYOM3, RORC, THSD7B, POU4F2, GFRA1, OR51E2, ANGPTL7, RCAN2, P2RY2, KCNH8,
CNTN2, CCIN, ACTL7A, OR10J1, TLR7, CDSN, COLQ, RIN3, NPM2, ITK, JAKMIP2, SECTM1, SLAIN1, PLEKHA6, DDO, NXNL2, KIAA1217, OPN1SW, POU3F2, TFAP2C, PTGES, TREM1, CLSTN2, TMEM106A, FCGR1A,
EYA4, BTNL8, CD96, TNFRSF14, TRPM1, PDE1C, UMOD, KCNJ18, FBXL22, NTN1, RARRES2, IL1RN, CNFN, SPDYA, PDGFRA, NKAPL, COL1A2, LILRA2, FBN2, OR2B2, EFCAB5, TBC1D29P, WNT16, RARRES1, SACK1C,
SMCR5, HS3ST5, CYP4F2, NOX4, RNLS, PCP4L1, ZNF418, RIPOR2, IGSF22, KLK4, PRSS22, ALDH1L1, ACKR5, FGD3, CHI3L2, EVC, CD5, FNDC7, TNFSF15, LRRC25, CELA2A, TRIML2, LENEP, CCDC68, RASL12

Perturbed factor: NONO (DataSet_02_65)
